Set: CRCGN009_HEPG2_24H:H11
Species: Homo sapiens
Database: Harmonizome dataset Carcinogenome Chemical Perturbation Carcinogenicity Signatures
Description: diphenhydramine 2.51 um perturbation at 24 h in HEPG2 (Carcinogenome)
Set type: small molecule perturbation
Association: gene-small molecule perturbation associations by differential expression of gene following small molecule perturbation
Measurement: gene expression by L1000 assay

Increased expression (24):
- ABCC5 (ATP binding cassette subfamily C member 5)
- ATP11B (ATPase phospholipid transporting 11B (putative))
- HERC6 (HECT and RLD domain containing E3 ubiquitin protein ligase family member 6)
- LCN2 (lipocalin 2)
- KDM5A (lysine demethylase 5A)
- SMARCD2 (SWI/SNF related BAF chromatin remodeling complex subunit D2)
- MAP7 (microtubule associated protein 7)
- RRS1 (regulator of ribosome synthesis 1)
- INPP4B (inositol polyphosphate-4-phosphatase type II B)
- JADE2 (jade family PHD finger 2)
- CCNF (cyclin F)
- GPER1 (G protein-coupled estrogen receptor 1)
- NFATC4 (nuclear factor of activated T cells 4)
- SFTPB (surfactant protein B)
- GPATCH8 (G-patch domain containing 8)
- NOSIP (nitric oxide synthase interacting protein)
- CDC45 (cell division cycle 45)
- IKZF1 (IKAROS family zinc finger 1)
- IQGAP1 (IQ motif containing GTPase activating protein 1)
- KIF20A (kinesin family member 20A)
- MCOLN1 (mucolipin TRP cation channel 1)
- GSTZ1 (glutathione S-transferase zeta 1)
- CIDEB (cell death inducing DFFA like effector b)
- NUDT9 (nudix hydrolase 9)

Decreased expression (20):
- KDM3A (lysine demethylase 3A)
- IARS2 (isoleucyl-tRNA synthetase 2, mitochondrial)
- CCNB2 (cyclin B2)
- CDC20 (cell division cycle 20)
- C2CD5 (C2 calcium dependent domain containing 5)
- MAP4K4 (mitogen-activated protein kinase kinase kinase kinase 4)
- MRPS16 (mitochondrial ribosomal protein S16)
- ZDHHC6 (zDHHC palmitoyltransferase 6)
- CASP7 (caspase 7)
- NR2F6 (nuclear receptor subfamily 2 group F member 6)
- GNAS (GNAS complex locus)
- RNF167 (ring finger protein 167)
- ABL1 (ABL proto-oncogene 1, non-receptor tyrosine kinase)
- RRP12 (ribosomal RNA processing 12 homolog)
- IDH1 (isocitrate dehydrogenase (NADP(+)) 1)
- SPAG4 (sperm associated antigen 4)
- EGF (epidermal growth factor)
- SESN1 (sestrin 1)
- BIRC2 (baculoviral IAP repeat containing 2)
- ATP6V1D (ATPase H+ transporting V1 subunit D)
